Gene list: CPC001 VCAP 24H-vorinostat-10.0
Species: Homo sapiens
Database: Enrichr library LINCS L1000 Chem Pert
Set type: genes differentially expressed after treatment with a drug or compound
Resource: https://clue.io/

Up-regulated or higher (177):
AASS, ACAT2, ACOX3, ACRV1, ADH5, ADM, AKAP9, AKR1C2, AKR1C3, AKR7A2, ALAS1, ALDOB, ALMS1, ANGPTL2, ANK1, ANKRA2, ANP32A, ANXA11, AP1G2, APBA1, APIP, APMAP, APOE, ARF3, ASPH,
ATP2B1, ATP5F1D, ATP5MJ, ATP6AP2, ATP6V0E1, ATXN10, AURKA, AVEN, AVP, AZGP1, B9D2, BABAM2, BAP1, BZW1, C11orf71, C1orf35, C1QA, C1QB, CA5BP1, CACNA1D, CACNA1I, CALCRL, CAPN10, CAPRIN1, CCDC59,
CCDC6, CCNA1, CCNA2, CD69, CDC14B, CDKN2A, CEP85, CHMP1B, CHMP6, CLDN18, COL1A1, CORO1A, CRH, CYP39A1, DAG1, DCTD, DDX27, DDX52, DHRS12, DICER1, DKC1, DLGAP4, DMTN, DNAH6, DNMT3L,
DPT, DPY19L1, DST, DTL, EDDM3B, EDEM2, EDEM3, EIF2D, EN2, ENPP1, EPHA3, EPS8, EPS8L1, EXOG, FAM234B, FBL, FBXO5, FBXO9, FKBP1A, FLJ42627, FOXC2, FOXG1, GABRA6, GABRB3, GADD45A,
GDF10, GHR, GNAI3, GNAQ, GOLGB1, GPD2, GSTA3, GTF2E2, H4C6, HADHA, HFE, HLA-DRA, HOXB8, HSP90B1, HSPH1, IRS1, ITGA8, ITGB3, ITGB4, ITPK1, JAK3, JMJD7, KCNAB1, LAMB4, LAP3,
LDAH, LGALS4, LOC100499177, LOXL2, LSM14A, LST1, MAP3K4, MBD2, MELK, MFF, MRPL33, NFIB, NOTCH1, NPAS1, NPAS2, NPBWR2, NR2F6, OPRM1, PLPBP, PLXND1, PMPCA, PNLIPRP2, PPP6R1, PRCP, PRKCQ,
PRPH, PRY, PTK2B, PTPRC, QKI, RAB3GAP2, RBM15B, RFC5, RHOV, SGCB, SLC25A14, SLC26A1, SLC2A6, SPAG7, ST3GAL6, STK10, STUM, SYNGR3, TLR5, TMEM230, TMEM97, TMT1A, VWA7, WASHC3, WWC2,
ZNF586, ZWINT

Down-regulated or lower (166):
TMEM242, CDHR5, GABRP, KCNK15, MFNG, ERLIN1, GGT1, IRF5, CDKL5, AKT1, FTSJ1, SNCA, CYP2A7P1, CCDC81, CYP1A1, SNAPC3, ACSL5, LAGE3, EIF1, IFNA14, ZP2, LYRM1, CENPC, ACSBG1, YRDC,
AK4, CCNH, POLR1HASP, GLOD4, G6PC2, ZC2HC1C, NMT1, F3, HESX1, FBXL5, OLFML2B, CD14, DOK1, DICER1, RFX5, INVS, CETN3, TOP2A, CAMK2G, SLC3A2, NIBAN1, KARS1, GPR161, EAF2, MYBL2,
ZKSCAN5, ASPN, BLOC1S1, CBX8, CLINT1, TIMM17B, SIKE1, APOBEC3A, DIAPH1, AURKA, ITIH4, TMEM132A, TRIB1, ART3, UBE3B, LINC01565, SMNDC1, ATP8B2, VPS72, DDX43, CLSPN, ARMH3, BTN3A1, EED, ARFGEF1,
CCDC85B, FBXO11, C2CD2, ADD3, MYL9, ME2, ADGRE5, SLC25A46, BAD, IL22RA1, AMH, CSPG5, CASP6, LILRB3, SPTAN1, ASB9, ZNF84, TRAPPC6A, BCS1L, ANKRD36BP2, DAXX, AKR7A3, EML3, CRIPT, ZNRF4,
CAPNS1, GAPDH, CR2, APAF1, ZRSR2, GUCY1A2, OXCT1, ZPBP, CDC16, KNOP1, ACTB, HSP90AA1, ATP6V0C, ASAP2, NRCAM, DCAF7, AOX1, CDKN2D, TATDN2, CAMK2B, SHB, DIMT1, ING1, KCNJ14, CNOT6,
SRC, GRK3, ACVR1, SGF29, ZNHIT1, COL5A1, ULK2, MOG, TUBB6, AJAP1, HR44, HSD17B12, CHIC2, TRPV6, GPAA1, CLCA1, CRISP3, ADAMTS6, CEP104, KCNJ13, HILPDA, RBM48, DDX6, ASGR1, ZNF839,
FBLN2, ZNF93, INF2, UBE2L6, ELK3, ANXA2P3, GAR1, CD24, DBN1, DMAC2L, CCL17, AGPAT5, EFCAB14, HLA-DMA, GYS1, ATP2A3
